# CPC006 RMGI 6H-bi 2536-10.0

Organism: Homo sapiens
Source: Enrichr library LINCS L1000 Chem Pert
Set type: genes differentially expressed after treatment with a drug or compound
Resource: https://clue.io/

Up-regulated or higher (117):
- AAGAB (alpha and gamma adaptin binding protein)
- ABI2 (abl interactor 2)
- ACAA2 (acetyl-CoA acyltransferase 2)
- ACAT2 (acetyl-CoA acetyltransferase 2)
- ADRB2 (adrenoceptor beta 2)
- AFF1 (ALF transcription elongation factor 1)
- AHCYL2 (adenosylhomocysteinase like 2)
- AICDA (activation induced cytidine deaminase)
- AKAP8L (A-kinase anchoring protein 8 like)
- ALG6 (ALG6 alpha-1,3-glucosyltransferase)
- ALOX5AP (arachidonate 5-lipoxygenase activating protein)
- AMDHD2 (amidohydrolase domain containing 2)
- APOC4 (apolipoprotein C4)
- APOE (apolipoprotein E)
- ARID5B (AT-rich interaction domain 5B)
- ARIH1 (ariadne RBR E3 ubiquitin protein ligase 1)
- ASGR2 (asialoglycoprotein receptor 2)
- ASH1L (ASH1 like histone lysine methyltransferase)
- ATG4A (autophagy related 4A cysteine peptidase)
- ATP2B2 (ATPase plasma membrane Ca2+ transporting 2)
- ATP6V0E1 (ATPase H+ transporting V0 subunit e1)
- AVEN (apoptosis and caspase activation inhibitor)
- B9D1 (B9 domain containing 1)
- BAP1 (BRCA1 associated deubiquitinase 1)
- BCL7C (BAF chromatin remodeling complex subunit BCL7C)
- BRCA2 (BRCA2 DNA repair associated)
- BTN2A2 (butyrophilin subfamily 2 member A2)
- C1orf116 (chromosome 1 open reading frame 116)
- CACNB2 (calcium voltage-gated channel auxiliary subunit beta 2)
- CCKBR (cholecystokinin B receptor)
- CCND2 (cyclin D2)
- CD58 (CD58 molecule)
- CD80 (CD80 molecule)
- CDO1 (cysteine dioxygenase type 1)
- CDV3 (CDV3 homolog)
- CIB2 (calcium and integrin binding family member 2)
- COPZ1 (coat protein complex I subunit zeta 1)
- COX7C (cytochrome c oxidase subunit 7C)
- CPA1 (carboxypeptidase A1)
- CPA2 (carboxypeptidase A2)
- CPNE6 (copine 6)
- CYP51A1 (cytochrome P450 family 51 subfamily A member 1)
- DECR1 (2,4-dienoyl-CoA reductase 1)
- DERA (deoxyribose-phosphate aldolase)
- DICER1 (dicer 1, ribonuclease III)
- DKK3 (dickkopf Wnt signaling pathway inhibitor 3)
- DPF2 (double PHD fingers 2)
- EEA1 (early endosome antigen 1)
- EEF1D (eukaryotic translation elongation factor 1 delta)
- EI24 (EI24 autophagy associated transmembrane protein)
- ENPP1 (ectonucleotide pyrophosphatase/phosphodiesterase 1)
- ERG (ETS transcription factor ERG)
- ETF1 (eukaryotic translation termination factor 1)
- FBXL12 (F-box and leucine rich repeat protein 12)
- FOXC2 (forkhead box C2)
- GAS2 (growth arrest specific 2)
- GNAI3 (G protein subunit alpha i3)
- GOLGA2 (golgin A2)
- GPR37 (G protein-coupled receptor 37)
- HADHA (hydroxyacyl-CoA dehydrogenase trifunctional multienzyme complex subunit alpha)
- HLF (HLF transcription factor, PAR bZIP family member)
- HLTF (helicase like transcription factor)
- HMBS (hydroxymethylbilane synthase)
- HMOX2 (heme oxygenase 2)
- HTR5A (5-hydroxytryptamine receptor 5A)
- HUS1 (HUS1 checkpoint clamp component)
- ICAM3 (intercellular adhesion molecule 3)
- IDH1 (isocitrate dehydrogenase (NADP(+)) 1)
- IDH3A (isocitrate dehydrogenase (NAD(+)) 3 catalytic subunit alpha)
- IFT74 (intraflagellar transport 74)
- IMPG1 (interphotoreceptor matrix proteoglycan 1)
- ITCH (itchy E3 ubiquitin protein ligase)
- ITGBL1 (integrin subunit beta like 1)
- ITM2B (integral membrane protein 2B)
- JMJD7 (jumonji domain containing 7)
- KBTBD11 (kelch repeat and BTB domain containing 11)
- KCNJ12 (potassium inwardly rectifying channel subfamily J member 12)
- KIF18B (kinesin family member 18B)
- LAMP2 (lysosome associated membrane protein 2)
- LHCGR (luteinizing hormone/choriogonadotropin receptor)
- LOC100508797
- LPAL2 (lipoprotein(a) like 2 (pseudogene))
- NFIB (nuclear factor I B)
- NOX4 (NADPH oxidase 4)
- NR0B1 (nuclear receptor subfamily 0 group B member 1)
- NR0B2 (nuclear receptor subfamily 0 group B member 2)
- NRXN2 (neurexin 2)
- NSG2 (neuronal vesicle trafficking associated 2)
- ODR4 (odr-4 GPCR localization factor homolog)
- P2RY14 (purinergic receptor P2Y14)
- P2RY2 (purinergic receptor P2Y2)
- P4HA2 (prolyl 4-hydroxylase subunit alpha 2)
- PAGR1 (PAXIP1 associated glutamate rich protein 1)
- PARP2 (poly(ADP-ribose) polymerase 2)
- PATJ (PATJ crumbs cell polarity complex component)
- PGM1 (phosphoglucomutase 1)
- PLPBP (pyridoxal phosphate binding protein)
- PPFIBP2 (PPFIB scaffold protein 2)
- PRCP (prolylcarboxypeptidase)
- PRR5 (proline rich 5)
- PTMA (prothymosin alpha)
- RAB27A (RAB27A, member RAS oncogene family)
- RAB3GAP1 (RAB3 GTPase activating protein catalytic subunit 1)
- RBCK1 (RANBP2-type and C3HC4-type zinc finger containing 1)
- RERGL (RERG like)
- SNHG20 (small nucleolar RNA host gene 20)
- SZRD1 (SUZ RNA binding domain containing 1)
- TALDO1 (transaldolase 1)
- TANC2 (tetratricopeptide repeat, ankyrin repeat and coiled-coil containing 2)
- TAOK2 (TAO kinase 2)
- TCP10L3 (t-complex 10 like 3 (pseudogene))
- TIMELESS (timeless circadian regulator)
- TLL2 (tolloid like 2)
- TWF2 (twinfilin actin binding protein 2)
- UBQLN2 (ubiquilin 2)
- ULK2 (unc-51 like autophagy activating kinase 2)
- ZNF407 (zinc finger protein 407)

Down-regulated or lower (59):
ACTR5, ADCK2, ADCY9, AP3D1, APOOL, ARHGAP32, ARHGAP33, ASS1, ATP2B1, ATP6V1D, BAHCC1, BAMBI, BEND5, BTC, CACNA1A, CADM4, CAP2, CASP3, CCNH, CD3E, CFAP410, CLEC7A, CLPP, COL1A1, CREB1,
CROCC, DKK3, DNM1, DNPH1, DPY19L2P2, DSP, DTNA, DUSP7, EIF2AK1, EIF3M, EIF5A, EML3, ESS2, EVA1B, FAM149B1, FAM222B, GGA1, GTF3A, HBB, HOOK1, IL4R, JADE2, JMJD6, KNOP1, MRPL19,
MYL9, PGRMC1, PPARD, PSG6, RTN2, RUVBL1, SH3BP5, STXBP2, ZSCAN12
